Set: LINC00654-ASO_G0205181_01-DEGs
Species: Homo sapiens
Database: Enrichr library FANTOM6 lncRNA KD DEGs
Set type: genes differentially expressed after knockdown, knockout, mutation or overexpression of the named gene
Resource: https://fantom.gsc.riken.jp/6/

Up-regulated or higher (11):
ACSS2, ADAMTS19, CHAC1, GK, GSTO2, NEFM, NPY, PLAT, SEMA6D, SPATA20, TMEM35A

Down-regulated or lower (65):
RALGAPA1 PTK2 INSYN2B KAT2B AVEN CMIP DNAAF9 MSI2 HIPK1 NPHP4 EXD2 SYPL2 TTK ADD1 PIGK MAD1L1 ESCO2 BRIX1 TRIM37 CAPN1 UST DGKA LRRC40 GSTCD DPYD
HERC3 SLC23A2 ESF1 PITX1-AS1 PPP1R12A LIN52 LGALS8 TGS1 HS3ST3B1 FGF5 CDCA7L ERN1 CNOT3 ERLIN1 ATP10A KDM5D DLGAP5 GEN1 CDH13 NIPAL3 PDAP1 HAT1 UMAD1 SCRIB PRKCA
SCMH1 ARMC9 SEMA3C ZDHHC8 ACYP2 FANCI NFYA LINC00654 DCTN4 TEX30 SMC6 PUM2 CARMIL1 STK3 MARF1
